CPC006 HA1E 24H-dg-041-40.0
Homo sapiens, Enrichr library LINCS L1000 Chem Pert

Set type: genes differentially expressed after treatment with a drug or compound
Resource: https://clue.io/

Up-regulated or higher (112):
ABAT, ABCA1, ABR, ACP1, ACSF2, ACTL7A, ADAMTS7, ADD3, AGPAT1, ALMS1, AMT, AMZ2, ANP32A, AOX1, APEH, APOB, APOBEC3G, ASRGL1, ATP2B2, BCL6, BMP7, BTF3P11, C5, CACNA1G, CALU,
CBLL1, CCDC144A, CCKAR, CCL25, CD40, CD93, CDH3, CDHR1, CEP76, CGGBP1, CLN3, CMAS, CPD, CPNE6, CRBN, CREB1, CRELD2, CRYGB, CTF1, CTSB, DCAF10, DCUN1D4, DTNA, ECH1, ECPAS,
EPN2, ERLIN1, ESR1, FBXL12, FRS3, G6PC2, GLRX, GPATCH8, GPD2, HADH, HAVCR1, HNF4A, HSPH1, IFNA2, IL17RC, INVS, ITGA10, ITM2B, ITPK1, ITSN1, JAK3, KAT8, KAZALD1, KDM4A, KIAA0319L,
KPNB1, KRT5, LCN2, LILRB3, LIMCH1, LINC00312, MAPRE3, MVB12B, NFATC3, NPM1, NPM3, NR0B1, NR0B2, NR3C1, NRG1, NUDT7, PRPF4, PTBP2, PTK2B, RNF34, RPA2, SIGLEC8, SMC1A, SPICE1, SYNRG,
SYTL2, TADA3, TAPBPL, TBC1D1, TCP10L3, TNK2, TRAM2, TRPV6, ULK2, UNC93B1, UTP25, WASHC3

Down-regulated or lower (145):
APPBP2 NUP133 BCLAF1 DNAJC4 KCNJ16 NOS2 CD7 DNPH1 SUGCT REEP4 DRD3 RAI14 AP3D1 ALPL LRRC41 DPY19L2P2 EEF1D AICDA RTN2 KIFBP PTPN21 IL22RA1 ASAP2 FAM224A APC
DKK3 SLC2A6 RECK NOTCH2 AKTIP ADSS2 GLP2R ARHGAP11A CCL22 PTPRC MUC1 LYRM1 CCL5 SCAND1 SRCAP DRAM1 B3GAT3 GFI1B TANC2 BTN3A1 GOLPH3 DAXX SLC5A6 ATP6V0A2 DYNLL1
PTGER4 HLA-DMA EIF3M EHMT1 ATP5MJ CEP135 PIGB WNT7A ARHGEF16 TP53BP1 CNOT4 TALDO1 NFATC4 C11orf71 CCL11 GYG2 NALF2 POP4 COPE ATP9A CCL18 ID4 ARHGEF2 CCDC59 PIGF
RPA1 C14orf93 FNDC4 DHRS2 KAZN CNTLN CHRNA4 ATF4 ZNF10 ATP5PF LINC01565 NPEPL1 CYP2A7 BCL2A1 APC2 EPS8L2 CPS1-IT1 EDDM3B BABAM2 ZSCAN18 XBP1 CLEC7A ATXN2L AKT1 ATP8A1
CPS1 CYP2A6 RNH1 CLN8 RREB1 GM2A BBIP1 CACNG5 SPAG1 EIF2D CADM4 CDK2 RADX KNOP1 IDH3G ELAVL4 ZNF862 EIF5A PTPN1 CTDP1 GMNN PIK3C2B TMED10 FLAD1 ESRRA
CFLAR GGA1 FGFR2 C2 RPN1 LRP10 CHD7 IGFBP1 HROB B9D2 NNT PLEKHJ1 GULP1 DYRK1B DSCR4 ADCY2 CDKN2D EGOT ETV5 ZSCAN2
